Set: ACVR1C.TGFBR1 CPC002 HCC515 24H:BRD-K67298865-001-03-3:10
Species: Homo sapiens
Database: KEA3, L1000FWD kinase drug targets library
Content: genes that change under drugs that target the kinase (L1000)

Genes (428):
NKX2-2, CDC20, NCAM1, ACLY, FABP1, SMAD1, PIH1D1, DPYSL2, TM4SF1, TMEM45A, ADAMTS5, TLCD3A, GEM, BTG1, PLCB1, CA1, CD8A, GJA1, SLC2A5, PAMR1, GRK5, AIMP2, FYB1, NETO2, VEGFA,
FKBP14, PFKL, MCCC2, FUCA1, ETV5, TFPI, FOSL1, ABLIM1, HLA-F, ESM1, PEG10, HLA-C, SDC2, HCP5, ADD3, HK2, PPP2R3C, PRPS2, AK4, AHNAK2, PTPRE, IGHM, P2RX5, MAPT, CD44,
COL4A5, TMEM14A, MCOLN1, ITGA5, NPY1R, LOX, DDIT3, ARID1A, CP, OGT, UCP2, WNT5A, C1QB, ANXA3, TNIP1, PGK1, PLA2G2A, KCTD12, LGALS3, CD52, ABCC4, TUBB6, VLDLR, RAMP1, CCL21,
PLAAT3, RGS2, GTF2E2, TF, GSR, ATMIN, EPHB2, CASP7, WDR26, AMDHD2, CXCL13, LTF, TNFAIP6, GBP1, PSAT1, TACSTD2, FOXF1, MAGEA3, PTGER4, CXCL14, IGFBP3, WSB1, SERPING1, FMO2, MSX1,
FCER1G, SPEN, PKM, TRIM2, SLC26A2, HOXB2, SEL1L3, INSIG2, MICB, ANXA6, LGALS1, MAPKAPK3, ROBO1, CCN2, LIMS1, SNAP25, ZNF292, GCH1, SDCBP, SLC2A3, SLPI, CXCL12, CAPN2, ARPP19, KDM3A,
ALDOC, GYS1, APOBEC3B, SORL1, RIPOR2, TSPYL5, PIK3R1, MXRA7, SLCO4A1, IARS2, CCL8, GPM6B, NEK3, UFD1, PPL, CHRDL1, RBP1, CD55, CST7, SYNGR2, PTPRZ1, ACSL3, HSPB8, MAN1A1, DUSP6,
RAB40B, MGP, TSPAN7, SUB1, CCN1, ITGA4, C1RL, APOLD1, PPP2CB, COXFA4L2, SLC25A6, COLEC11, PDK1, CPA3, CLIP2, CTSG, SYNE1, TOB1, ZBTB18, ABAT, IGFBP2, BHLHE40, SLC6A8, SYNJ2, ZBTB20,
CDKN1B, LAMA4, TNFRSF21, AP3D1, KIZ, PRKCI, ELL2, UQCRH, PPFIA4, EGR2, RRAGD, PGAM1, GPI, DDX41, PTPRD, ERO1A, HLA-E, HLA-DQA1, BNIP3L, ARHGAP29, MEF2C, TARS1, CCL4, CHI3L1, HK1,
ASRGL1, KLK6, KLRK1, BUB3, TRIB3, LDHB, CAV1, CYCS, RNASE4, EGLN3, DPP4, NUPR1, APBB2, WIPF1, CHSY1, GAS1, IL1RAP, SERPINI1, SYNE3, IRF8, ACAT2, MAGEA12, PMEPA1, PTX3, E2F2,
HNMT, NVL, ANGPTL4, RGS16, GNLY, CHAC1, TMT1A, AZU1, TNS1, CA9, PRF1, IFI16, STC2, RGS4, PCDH9, FAM162A, FCGBP, MICAL2, PFKP, CLDN8, SYT11, APOD, ARG2, ALDOA, OAT,
BNIP3, ENO2, KRT6B, FSD1, GNAI1, NKG7, GHITM, ASNS, RIMS3, HCAR3, KLK7, ANGPT2, ALOX5AP, CNDP2, CCL19, PXDN, NDRG1, PSMB8, NXT2, PAM, DDB1, EEF1A2, RER1, SRRM2, SCPEP1,
LGALS2, LPIN2, SDC4, TENT5A, SERPINB4, EXOSC4, TMSB15A, CDC42BPA, GBE1, SLC16A3, MSLN, LMO3, DNAJA3, NEBL, HSP90B1, CSNK1D, F2R, FTH1, CALM1, SH2B3, SGCB, CCNB2, MS4A12, RPL31, PRKAR2B,
AARS1, CEACAM7, LXN, RNASE2, MAGEA6, GOLGA8A, WFDC1, PSMG1, ETV1, CNPY3, TMEM158, TPBG, ENO1, HLA-G, SLC2A1, PEG3, UGCG, FGB, PTGER3, GLRX, NARF, KDSR, NELL2, MID1, CITED2,
TBX2, CHODL, NRN1, RORA, FAM120A, SLC43A3, AKR1C2, ATP6V1B1, LEF1, GPA33, RPIA, SOD2, IGKV1-5, PCK1, ADRB2, TIPARP, GSTA4, HSPA6, HOPX, SPAG4, STAG3, SELENOP, FABP7, PFKFB3, PLOD2,
TYROBP, COL15A1, CXCL8, SLC26A3, CTSC, HSD17B12, PDPK1, CD200, CR2, SPON1, FLRT2, MS4A3, GRN, SPART, ID1, ALCAM, ATF4, TCN1, PHLDA1, BEX1, PNMA2, CUX1, AQP3, EIF5A, CCL13,
GZMA, ADCY9, SELL, DDIT4, CDC45, RUNX1, MTUS1, P4HA1, PLTP, LGALS8, ARMCX2, NMB, EGFL6, NEO1, LPCAT1, HSPA13, RANBP1, FKBP5, KRT7, SIK1, ADAMDEC1, TPI1, EPHX1, PAH, HLA-B,
TSC22D1, AHNAK, ARL4C, GOLGA8B, GABRP, TMEM47, STC1, CA12, GBP2, EPHX2, AKR1C1, HP, TRAF5, SRGN, NIBAN1, UGDH, NOL3, TGFBR2, CXCL1, VKORC1, ADM, SHMT2, GGCT, TANK, BCL6,
CPD, IL13RA2, DPH2
